# CRCGN015_MCF10A_48H:B12

Organism: Homo sapiens
Source: Harmonizome dataset Carcinogenome Chemical Perturbation Carcinogenicity Signatures
Set type: small molecule perturbation
Association: gene-small molecule perturbation associations by differential expression of gene following small molecule perturbation
Measurement: gene expression by L1000 assay

sulfuric acid compound with 2-methyl-1,4-benzenediamine (1:1) 11.15 um perturbation at 48 h in MCF10A (Carcinogenome)

Increased expression (8):
TIPARP, IER3, VGLL4, NOL3, SQSTM1, LRP10, WIF1, GPX3

Decreased expression (17):
- SLC35F2 (solute carrier family 35 member F2)
- CD58 (CD58 molecule)
- MELK (maternal embryonic leucine zipper kinase)
- ANKRD10 (ankyrin repeat domain 10)
- SLC35B1 (solute carrier family 35 member B1)
- DDIT4 (DNA damage inducible transcript 4)
- CDC20 (cell division cycle 20)
- MYO19 (myosin XIX)
- RABL6 (RAB, member RAS oncogene family like 6)
- DCK (deoxycytidine kinase)
- KIF20A (kinesin family member 20A)
- SESN1 (sestrin 1)
- HPRT1 (hypoxanthine phosphoribosyltransferase 1)
- COX10 (cytochrome c oxidase assembly factor heme A:farnesyltransferase COX10)
- KIF15 (kinesin family member 15)
- MNX1 (motor neuron and pancreas homeobox 1)
- CCNB2 (cyclin B2)
